LJP008 PC3 24H-mocetinostat-0.12
Homo sapiens, Enrichr library LINCS L1000 Chem Pert

Set type: genes differentially expressed after treatment with a drug or compound
Resource: https://clue.io/

Up-regulated or higher (79):
TOX3, CDA, BMP2, PLAUR, S100P, IL1RN, WNT5A, MMP10, SERPINA3, SOD2, KCNK1, CSRP1, TFPI, MAPKAPK5, MUC5B, NAMPT, P4HA2, RBP1, DUSP6, PI3, MUC4, LAMB3, CXCL8, ITPR3, ELK3,
GNG11, DEPP1, AGR2, PTPN12, MMD, CCL20, AKAP12, BEX3, PDZD2, CD59, SMPDL3A, NRIP1, FRZB, STEAP1, KLF4, IL1B, TGFBR2, MCL1, DOCK4, GPRC5A, IL1A, SFN, IL6ST, OSMR, VPS37B,
ABCG2, ADAM10, NDRG1, MFAP2, NEFH, RPS11, BASP1, SIK1, HMOX1, IER3, YTHDF1, ADH1B, EXOSC4, TSPAN13, TBPL1, ITGA6, HP, SLC2A3, ADH5, PHLDA1, PTGES, FZD5, LAMC2, IL1R2, SLC44A4,
SLC1A1, PMEPA1, SERPINE1, AQP9

Down-regulated or lower (49):
AGT ALDH5A1 ASS1 ATMIN AUTS2 BCL11A CLEC11A COL1A1 COL3A1 COL5A2 COL6A1 COL6A2 COQ9 CXCL9 DKK1 ELANE ERBB2 FMO1 GATM GJA1 GPI H2AZ2 IGFBP5 JADE2 KRT23
LGALS3 MAOB MPO MTCL1 NEO1 NID2 POLE3 POSTN PROM1 PRPF4 PTGER3 RARRES1 SERPINF1 SLC7A1 SPARCL1 SULF1 TOMM70 TSPYL5 VDAC1 VTCN1 ZBTB18 ZIC1 ZNF43 ZNF91
